Organism: Homo sapiens
Source: Enrichr library L1000 Kinase and GPCR Perturbations
Set type: genes differentially expressed after knockdown, knockout, mutation or overexpression of the named gene
Resource: https://clue.io/

Up-regulated or higher (300):
RCAN3 FIS1 VPS13C CBLN1 FLJ11292 TRMT9B MAB21L1 EIF3M KRCC1 CT55 PTCH2 POGZ IL7 PSME3IP1 FOXN2 SHOX HR44 ZNF639 SCUBE3 TNR CLUL1 MYT1L AASS SNTG2 PMFBP1
KCND3 PCDHA9 PORCN DDX24 TEX12 FEZ2 KLHL20 SLC2A4 ANKS1B STX6 LOC729164 MAP1A IFNA16 PABPC1 EPHB1 MYL12A RPL24 GRP PARP3 ZNF484 ZFP36 ATXN3 PTPN22 RIT2 GABARAPL3
FRAT1 BCL7A KMT2D VAX2 RYR2 ARPC5 RNF10 H2BC13 ATG14 PIN4 GFOD3P KIR3DL1 H4C1 ST8SIA1 SCGN GH2 VPS13B DRD3 FOXD2 CNTLN BNIP3L ZBTB43 PSG2 H2AC15 LDLRAD4
LOC100130331 CPLX2 CDC14A CHRNB4 FGF21 SLC4A10 HSD3B2 OPLAH TMOD2 TPT1 NR6A1 GABPB1-IT1 CYTH2 MAPK8 BAALC OXCT2 CARD8 CCNA1 SSX3 SIX1 NOP14-AS1 PUM1 TIPARP CHRNB3 MYEF2
MGAT3 ADAM7 VAMP5 SPAM1 PRR14L R3HCC1L TMPRSS15 PIK3R4 LILRA1 NOX3 TRIP11 ZFHX2 B9D2 MDM4 MAGEB4 TSGA10 MAGI1 ZNF318 AAK1 MICU1 FARS2 KRT19P2 DNAAF1 MYCNOS OAS3
ALK SLC22A4 NBN FAM204A TNFAIP1 OR3A1 RHPN1-AS1 PRPS1L1 HEXA-AS1 TTC22 KHDC1L KDM4A GLP2R OR2J2 CWC25 DCTN6 YIPF1 KLHL21 RPS4X SPATA20 RNASEL COLGALT2 PPBPP2 PCDHA10 ZDHHC17
FCGR1A SLC6A5 YWHAZ CYSLTR1 SUMO3 CRYBB3 TDG DHX38 STRA6 WSCD2 RSRC2 VAMP4 TAS2R3 WWOX GRIK1 GRK4 ARL3 ZNF221 FBXW4 KRT3 RNASEH2B QKI SORBS1 TAS2R14 H3C6
CYLC2 COL19A1 IPO9 CASP3 FCHSD2 NOSIP LPAR4 ZMYM4 DHX29 HTN1 TBC1D2B LINC01587 GRIK5 SKI ZNF207 CARS1 KLHL35 CAMK2B EXTL3 OR3A3 ZFAND6 BEGAIN RARB NR5A1 HYAL4
ADRB3 CC2D1A NPY2R FAM193A SCT GNAQ ZMYM6 RPL35 TEP1 CCR3 SNAI1 ATP5PF PPIP5K1 TRMO TRBV10-2 MYO7A SRSF5 IFNA2 ANO3 EZR OR2C1 HDGFL3 DET1 EXOG CUEDC2
BEST1 CFLAR KANK1 PIGR ZMYM5 SAYSD1 LILRB3 PCNX2 KLHL29 KIAA1654 FASN PHEX ACTR1A FLCN CCT8L2 TLX2 KIF13A DIAPH2-AS1 AIPL1 SMIM2 HTR2C HS6ST1 TMEM8B SPP1 DACH1
SACK1E CAMKV CDC16 LRP1B PIK3CG LOC100288594 IFT54 CYSLTR2 DALRD3 VAPB GCNT4 CADM4 FAM106A TIMM22 PRO2012 RPL29 DKFZP434C153 CRX STAMBPL1 ATRX CACNB2 HES2 SKIC8 RALYL RPGR
N4BP2L1 IFNA6 WDR33 LOC100272228 BTBD7 GTF2E1 MTUS2 CNOT4 LCT SSX5 C5AR2 GOLGA6A PGAP1 PCDHGB5 GPR45 RAB40A ANXA2P3 DCTN1 OR1F2P EPM2A KRTAP2-4 ACYP2 FSCN3 ADCYAP1R1 DGLUCY

Down-regulated or lower (300):
AARS1, ABCC8, ABCD1, ABHD8, ABI2, ACTN1, ACTN3, ADAM19, ADAM3A, ADAMTSL2, ADCY2, AGO3, AKAP10, AKR1A1, AKR1D1, AMHR2, AMT, ANAPC13, ANAPC2, AOAH, APC, APOBEC3C, APOM, ARAP3, ARHGEF1,
ARR3, ASF1B, ATG2B, ATMIN, ATP2A1, ATXN8OS, AUNIP, BHLHE41, BLCAP, BUB1, C11orf68, C1orf159, C9orf40, CACNA1S, CCDC134, CCDC51, CCN1, CCNP, CD180, CDC45, CDC6, CDCA8, CDKL5, CDR2L, CDT1,
CDY1, CELA3A, CENPM, CEP97, CER1, CHEK2, CISH, CLCN1, CLCN7, CLPS, CLSTN1, CMPK1, CNKSR1, CNN1, CNTRL, COA7, COLGALT1, COPB2, COPS3, CREB3, CROCCP3, CTNNAL1, CTRB2, CYP2A13, CYP2U1,
DBF4, DBR1, DDX19A, DENND4B, DERL2, DHX34, DNAL4, DPEP2, DPF1, DSCC1, E2F1, EDEM3, EEF1AKMT2, EIF4E, ELK3, EMSY, ERCC6L, ERLIN1, FAM186A, FANCA, FASTKD4, FBRS, FEN1, FGF23, FGF6,
FH, FRZB, FSHR, GAN, GATA2, GCA, GCHFR, GIPR, GLI3, GLMN, GLRX5, GNE, GNPAT, GNRH2, GP2, GPR143, GPR161, GPR171, GSTT4, GTSE1, HACD1, HEATR3, HEPH, HJURP, HMGCS1,
HNRNPH3, HOMER2, IARS2, ICAM1, ICMT, ICOS, IL17RC, IL18, INPP1, INSL6, IRF5, ITGAE, ITGB5, KCNQ4, KDELR3, KIAA0586, KIF22, KIF23, KRT35, KRT4, KRT83, KRT8P12, LARP4, LEF1, LGI2,
LIG1, LIMK1, LOC100129250, LOC100499177, LOC441601, LPAR2, LRP8, LSG1, MAMLD1, MAP3K10, MAPK1IP1L, MARS1, MBL1P, MBOAT7, MCM4, MED16, MMP1, MRPS16, MRPS22, MTHFD1, MUC3A, MUC6, MXD3, MYL3, NAA38,
NBEAL2, NCAPH2, NFKBIA, NMRK2, NOL9, NOP56, OPRM1, P3H3, P4HTM, PALB2, PANK4, PAX1, PCDHA2, PCSK1, PDAP1, PDLIM7, PGAP2, PHKA2, PHLDB1, PI4KA, PIDD1, PKD2L1, PLAA, PLAGL2, PLEKHG6,
PLK1, PLK3, PLN, PML, PNLIP, PNPLA3, POLR2D, POLR3E, POLR3K, POMC, POU3F3, PPIL2, PPM1F, PPM1G, PRMT2IP, PROP1, PSME2, PTTG2, PVR, PWP2, RAB3B, RABEP2, RAD51D, RAD54L, RALB,
RANBP10, RDH8, RECQL4, RELA, RFC5, RIN3, RIPK4, RITA1, RNF144A, RPIA, SAP30, SCLY, SCPEP1, SKAP2, SLC10A3, SLC37A1, SLC37A4, SLC6A1, SMPD1, SMPD2, SNRNP40, SNU13, SOAT1, SORBS3, SPAG5,
SREBF2, SRRD, SSR1, STIM1, SUV39H1, SZRD1, TACO1, TACR2, TCOF1, TEDC2, TEFM, THOP1, TIA1, TIMELESS, TLR3, TLR8, TMEM109, TMEM161A, TMEM38B, TMPO, TNFSF15, TNN, TNNT3, TOMM22, TOP3B,
TRAF6, TRAIP, TUB, TUBGCP5, UBE2C, UNC119B, UNC93A, UPK1A, URB2, UROD, UTP25, VHL, WDHD1, WDR4, YTHDF1, ZBTB11, ZFP36L1, ZNF132, ZNF142, ZNF576, ZNF668, ZNF764, ZNHIT6, ZNRF4, ZWINT

Gene set: GPR111 knockdown 96h MCF7
